trichostatin A-5882
Homo sapiens, Harmonizome dataset CMAP Signatures of Differentially Expressed Genes for Small Molecules

Set type: small molecule perturbation
Association: gene-small molecule associations by differential expression of gene following small molecule perturbation
Measurement: gene expression by microarray

Increased expression (99):
AGTR1, OASL, LMCD1, EPHB2, GMPR, IGFBP7, NEAT1, PCYT2, PELI2, CREB3L1, RND1, DUSP1, BMAL1, PDGFRA, CCN2, ST3GAL5, ARG2, PDE4DIP, ASMTL, GTF2B, NR4A1, FABP4, SQLE, RAB11FIP1, ANKRD1,
PLSCR4, LIPG, CEP112, ADRB2, AHNAK2, CDKN1A, SPTAN1, GUCY1B1, CCN1, CPM, STC1, TUFT1, KIF5C, RTN2, ABAT, GFPT2, SYNE3, ZNF280B, MXD3, MAK, TNIK, IRS2, LIFR, ABCA7, EPPK1,
SYT1, STX7, PLCD1, ZFP36, DUSP10, CRISPLD2, SCNN1A, CTH, AQP3, COBL, ARHGAP26, HOXA1, KLHL25, KCNJ2, ASAP3, BEX1, DNAJC12, VWA5A, DENND3, RGL1, SSBP2, PRPH, RAB31, SERPINI1, PPP4R4,
DBF4B, STON1, PRKAR2B, CCNA1, NEDD9, EPHA4, RGS4, RGS17, CDC42EP3, IL1RAP, PCDH9, TUBB2B, SYT11, GPR37, GMCL1, MAP2, BAMBI, STK4, EFNA3, SELENOP, ABCG1, COL21A1, ANGPTL4, SH3GL3

Decreased expression (100):
- ADGRG6 (adhesion G protein-coupled receptor G6)
- ADNP (activity dependent neuroprotector homeobox)
- ADORA2B (adenosine A2b receptor)
- AP5S1 (adaptor related protein complex 5 subunit sigma 1)
- ARHGEF5 (Rho guanine nucleotide exchange factor 5)
- ATF1 (activating transcription factor 1)
- BANP (BTG3 associated nuclear protein)
- BCAR3 (BCAR3 adaptor protein, NSP family member)
- BCL7A (BAF chromatin remodeling complex subunit BCL7A)
- C12orf43 (chromosome 12 open reading frame 43)
- CBR3 (carbonyl reductase 3)
- CDKN1B (cyclin dependent kinase inhibitor 1B)
- CHST10 (carbohydrate sulfotransferase 10)
- CLCF1 (cardiotrophin like cytokine factor 1)
- COA7 (cytochrome c oxidase assembly factor 7)
- COIL (coilin)
- CTCF (CCCTC-binding factor)
- CYP20A1 (cytochrome P450 family 20 subfamily A member 1)
- DAXX (death domain associated protein)
- DENND1B (DENN domain containing 1B)
- DEPDC1 (DEP domain containing 1)
- DOLPP1 (dolichyldiphosphatase 1)
- DSN1 (DSN1 component of MIS12 kinetochore complex)
- E2F8 (E2F transcription factor 8)
- EOGT (EGF domain specific O-linked N-acetylglucosamine transferase)
- FAIM (Fas apoptotic inhibitory molecule)
- FAR2 (fatty acyl-CoA reductase 2)
- FJX1 (four-jointed box kinase 1)
- FST (follistatin)
- GBX2 (gastrulation brain homeobox 2)
- HAS2 (hyaluronan synthase 2)
- HIRIP3 (HIRA interacting protein 3)
- HLA-J (major histocompatibility complex, class I, J (pseudogene))
- HMGA2 (high mobility group AT-hook 2)
- IFIT2 (interferon induced protein with tetratricopeptide repeats 2)
- IFT81 (intraflagellar transport 81)
- INHBB (inhibin subunit beta B)
- INPP5E (inositol polyphosphate-5-phosphatase E)
- JADE1 (jade family PHD finger 1)
- KAT6B (lysine acetyltransferase 6B)
- KEAP1 (kelch like ECH associated protein 1)
- KIF20A (kinesin family member 20A)
- KIRREL1 (kirre like nephrin family adhesion molecule 1)
- KLHL27 (kelch like family member 27)
- KPTN (kaptin, actin binding protein)
- LIF (LIF interleukin 6 family cytokine)
- LIPT1 (lipoyltransferase 1)
- LRIF1 (ligand dependent nuclear receptor interacting factor 1)
- LUC7L2 (LUC7 like 2, pre-mRNA splicing factor)
- MCRS1 (microspherule protein 1)
- MEPCE (methylphosphate capping enzyme)
- MRPL58 (mitochondrial ribosomal protein L58)
- MT1HL1 (metallothionein 1H like 1)
- NINJ1 (ninjurin 1)
- NLRX1 (NLR family member X1)
- NME6 (NME/NM23 nucleoside diphosphate kinase 6)
- NMI (N-myc and STAT interactor)
- NOC2L (NOC2 like nucleolar associated transcriptional repressor)
- NR2C2 (nuclear receptor subfamily 2 group C member 2)
- NUDT2 (nudix hydrolase 2)
- PCNT (pericentrin)
- PLK1 (polo like kinase 1)
- POGK (pogo transposable element derived with KRAB domain)
- PRKRIP1 (PRKR interacting protein 1)
- PTBP2 (polypyrimidine tract binding protein 2)
- PXDC1 (PX domain containing 1)
- RASSF1 (Ras association domain family member 1)
- RIN2 (Ras and Rab interactor 2)
- RPRD2 (regulation of nuclear pre-mRNA domain containing 2)
- RSAD1 (radical S-adenosyl methionine domain containing 1)
- SCAF8 (SR-related CTD associated factor 8)
- SERPINB8 (serpin family B member 8)
- SERPINH1 (serpin family H member 1)
- SFMBT1 (Scm like with four mbt domains 1)
- SIM2 (SIM bHLH transcription factor 2)
- SMAGP (small cell adhesion glycoprotein)
- SMPDL3A (sphingomyelin phosphodiesterase acid like 3A)
- SRSF4 (serine and arginine rich splicing factor 4)
- STAG3L4 (STAG3 cohesin complex component like 4 (pseudogene))
- STARD13 (StAR related lipid transfer domain containing 13)
- STXBP3 (syntaxin binding protein 3)
- TARBP2 (TARBP2 subunit of RISC loading complex)
- TRIB3 (tribbles pseudokinase 3)
- TRIM5 (tripartite motif containing 5)
- TSEN2 (tRNA splicing endonuclease subunit 2)
- USP21 (ubiquitin specific peptidase 21)
- VEGFC (vascular endothelial growth factor C)
- VPS54 (VPS54 subunit of GARP complex)
- WDR18 (WD repeat domain 18)
- WDR74 (WD repeat domain 74)
- ZBED1 (zinc finger BED-type containing 1)
- ZC3H4 (zinc finger CCCH-type containing 4)
- ZHX2 (zinc fingers and homeoboxes 2)
- ZMYM3 (zinc finger MYM-type containing 3)
- ZNF16 (zinc finger protein 16)
- ZNF165 (zinc finger protein 165)
- ZNF692 (zinc finger protein 692)
- ZNF787 (zinc finger protein 787)
- ZNF84 (zinc finger protein 84)
- ZZZ3 (zinc finger ZZ-type containing 3)
